Organism: Homo sapiens
Source: Enrichr library L1000 Kinase and GPCR Perturbations
Set type: genes differentially expressed after knockdown, knockout, mutation or overexpression of the named gene
Resource: https://clue.io/

Up-regulated or higher (300):
ABHD6, ACE, ACLY, ACOXL, ACTL7A, ADAM20, ADCYAP1R1, ADGRL3, AKAP4, ALAS1, ALPK1, ANAPC2, ANKS1B, AP4E1, APOBR, ARHGAP28, ARSD, AVPR2, B4GALNT1, BPNT1, BRSK2, BTG4, C1QTNF1, C2CD3, CADM3,
CARD10, CATR1, CCAR2, CCDC40, CD177, CD44, CDKL5, CDX4, CFHR5, CHEK2, CHRNA4, CHRNE, CLCA3P, CLDN11, CNGA3, COQ7, CPN2, CRB1, CRHR2, CYSLTR1, DCK, DDR1-DT, DDX4, DIPK2B, DKFZP547G183,
DNAAF11, DNAJA3, DNAJC28, DNTTIP2, DRD1, DRD4, DROSHA, DTNB, DTX3, DUX4L8, EFCAB14, EFR3B, ELOA2, ENTPD5, EPHA5, EPHB1, EPM2A, ERC2-IT1, ESRRB, FAM224A, FAM3A, FBN2, FBXO11, FLJ11292, FMO6P,
FRK, GAL3ST1, GALR2, GCM2, GDNF, GFOD2, GFRA1, GK, GLP1R, GNAQ, GNPTAB, GOLGA2P5, GPR21, GPR6, GPR85, GRIP1, GRM3, GRM4, GSC2, GTF2A2, GTPBP1, GTPBP10, H4C7, HBE1, HCRTR1,
HLA-DOA, HMGN5, HR44, HRH4, HRK, HSD17B3, HTR1A, HTR7, ICAM3, IFNA16, IFNA4, IFNA6, IFNA8, IFT38, IL12B, IL6R, IMPG1, ITGA5, ITGA9, ITGB2, ITIH4, KANSL3, KCNH1, KCNJ14, KIF5C,
KIR2DL2, KIR3DL1, KLF13, KLHL1, KLHL12, KLHL35, KLK15, KNL1, KRTAP2-4, LAMA1, LARGE1, LBX1, LCT, LIMD1, LINC00588, LINC00837, LMAN1L, LOC100131510, LOC100272228, LOC51145, LOC647070, LRP1, LRRC3, LY6G6E, MAGIX,
MAP4K5, MAPK1IP1L, MAPK4, ME2, MEP1A, METTL22, MGC13053, MKNK1, MLLT1, MLNR, MSTN, MTMR7, MYO1A, MYO1F, MYO3A, MYO9B, NCAPH2, NF1, NOX1, NOX3, NPHP1, NPVF, NUCB1, NUP188, NXT2,
OAS3, OASL, ODF2, OGT, OMG, OPRM1, OR12D3, OR2J2, OR7C1, ORAI2, OVOL2, P2RX1, PAK5, PAPOLB, PCDHA5, PCDHA6, PDE6C, PDX1, PHAF1, PIEZO2, PIGB, PIK3R5, PLA2G4A, PLCB2, PLP1,
POU6F2, PPIAL4A, PPP1R7, PRKACG, PRM1, PRMT7, PRRG3, PSG1, PSG3, PTGDR2, PTH, PTPN22, PTPRF, RAD52, RADX, RARS1, RARS2, RAVER2, RBBP9, RBM10, RDH8, RFX3, RHO, RIN3, RNASE1,
RNASEH1, RNF19A, RNF31, RPL3L, S1PR2, S1PR5, SBF1, SCN8A, SCN9A, SCTR, SEPTIN6, SFI1, SH3GL3, SLC25A14, SLC26A1, SLC7A4, SLIT3, SMUG1, SOX14, SOX18, SPACA1, SPATA31F2P, SPEN, SPICE1, SPIDR,
SPIN2A, SPTLC3, SSTR5, SSX7, ST7, SUV39H2, SYNGR1, TAF1, TAF7L, TAPT1, TAS2R14, TAS2R3, TBC1D31, TBX10, TBX6, TBXA2R, TECTA, TEF, TEFM, TEX12, THRA, TIGD6, TMEM143, TREM2, TREML2,
TRPC5, TSBP1, TSPAN2, TSSK2, TTTY2, TUB, TUBA8, UBA5, UBE2L6, UBE2N, UTY, VENTXP1, WIF1, XCR1, ZBTB33, ZNF154, ZNF355P, ZNF440, ZNF471, ZNF674, ZNF81, ZNRF4, ZPR1P1, ZSCAN2, ZWILCH

Down-regulated or lower (299):
CAPN2, EDEM1, NCKIPSD, APRT, ROR1, KDM4C, PAX5, CTF1, UEVLD, KMT5B, ZNF146, RPS4X, H4C6, NRF1, BTC, AKAP10, KCNC4, UPK1A, C1GALT1, DOC2B, PARP6, ETV7, SEC24C, CCDC82, NPAS1,
ZNF638, TPT1, CRH, TMCO1, TAX1BP1, ATAT1, CNPPD1, C2CD5, JAK3, PMS2P2, H2AC11, CLCN3, CDKN2A-AS1, GNAS, RPIA, PAXIP1, FNDC4, SLC2A1, FKBP1B, PRKRA, PDCD6, TMCO6, MGAM, ST6GALNAC2, RPS27A,
PYGB, PLCD1, PTPA, TPRA1, ICE2, NRDC, HSPA8, MLH3, FNDC8, PROX1, TUT1, RPL12, CDC27, GIPR, PSMB2, ERGIC3, LGALS3BP, LIF, SLC17A3, UBA6, CDIPT, LHX5, ANKH, GIPC1, PVR,
PROZ, PDE6H, PUS3, VPS51, COL7A1, RECQL4, DECR1, SLC22A6, DHRS12, BTN2A3P, IST1, TMEM184C, RPS24, KRT81, HTR6, DSCAM, OTUB2, LMO1, MUS81, MTHFR, UGGT1, SLC15A2, MVP, RASSF7, OGG1,
NPLOC4, KRT8P12, HDAC9, MED8, AFTPH, PDK4, HIC1, KRT8, TCL1B, TLCD3A, GRIK1, KLRK1, OSBPL10, BAZ2B, NT5C, NDST1, PLCG1, PPL, LARP4, GSTM2, LIN7B, KLK14, SMPD1, UBR4, ARIH2,
ZNF358, LOC100507164, DDX56, CLCN1, ANP32E, IHH, EXOC7, LIPG, APBB1, TTC21B, KIFC3, ACTG1, RPL7, GRM5, RPN2, RER1, NUCKS1, C1orf159, CLDN4, CDH15, GDF11, TXNRD2, ZNF3, CDV3, TAF10,
PIP4K2B, FXR2, MYL6, CCND3, COL13A1, TRAPPC3, TRAM1, BIN3-IT1, RIN1, INTS15, EEF1A1, PTGES3, FOXC2, FAAH, URM1, MBNL1, STAG1, RUFY1, OR11A1, PDC, CARD14, ADAM19, ALDH7A1, CDC42BPA, KIF24,
CHRD, ZBTB44, ANXA7, MOSPD3, ADAP1, PEX16, ALDH3B1, ACTR1B, PIK3CD, NSA2, CFAP410, IMPDH2, GNS, SYNRG, LEMD3, CNOT9, MRPL40, ABCA11P, COX8A, SEL1L, RHEB, BLK, ST3GAL4, SRP54, YLPM1,
TIMELESS, BCAR3, MIA2, POMZP3, LIN7C, FAT1, ACTB, IL23A, SKP1, ZNF318, LASP1, ADD2, BPHL, SHMT1, SERGEF, GCNT1, ARHGAP10, TMEM160, SF3B1, SULT4A1, DNAH2, PYCARD, CCDC9, ESD, RAC1,
SLC12A9, IDI2-AS1, PRKAA2, UXS1, C1orf105, FAM3C, ATP6V1E1, CEP63, PAK2, DNMT3B, ELOVL1, MTDH, FOLR1, BICDL1, VCX2, OR1A1, PPIA, RBM17, MRPS16, ATP5MG, NAP1L1, NUP107, RPL27, CLBA1, SHPK,
CNKSR1, STUB1, SOX4, CENPN, KCNJ15, PA2G4, ALOX12, MACF1, TNMD, AVL9, RHOBTB1, HOXB8, YIPF2, RGS7, GRM1, RTL8C, ENTPD1, SLC39A6, HKDC1, RPL30, SLC5A12, RASGRP1, ULK2, STAT2, MRPS34,
VAT1, EPN2, RPS28, KIF1C, ATG2B, TADA3, RASAL1, SAMD4A, TLE6, PAPOLG, LZTR1, STAG2, WNT16, NEUROD4, TTC38, VASP, STOML1, IL13, ACBD4, LGALS13, OR7A17, ZMIZ2, ATP2B4, CORT

Set: CDK11B knockdown 96h HEPG2
